H1-3
Homo sapiens, CM4AI KOLF21J CRISPRi Gene Perturbation Atlas, Harmonizome

Up-regulated genes (219):
ACOT13, ACTRT3, ACVR1C, ALDH3B2, ANKRD55, ANKS4B, APLP2, APOC4, ARMCX5-GPRASP2, ARX, ASTL, ATP4B, BATF2, BCL2L15, BCO1, BPIFC, BZW1, C11orf87, C19orf67, C1GALT1C1L, C20orf144, C5AR2, CACNA1S, CCDC27, CCN5,
CCPG1, CD22, CELA1, CELF4, CIMAP1B, CNDP1, CNOT1, COG7, COX7A1, CPA2, CPO, CSMD3, CTAG2, CXCR6, DAZAP1, DCST1, DCSTAMP, DGKQ, DHX29, DIAPH3, DMRT2, DMTN, DNAJB13, DUSP8, EIF3H,
ELAVL3, EMX2, ENPP6, ERICH3, ESX1, ETFRF1, EXOSC1, EXPH5, FAM167A, FAM90A1, FGF5, FNDC9, FOXP3, FOXP4, GALP, GATA6, GBA3, GBX2, GJB1, GJB6, GMDS, GMNC, GNG8, GPD1, GPR61,
GRAP2, GZMA, H2BC9, HBM, HLA-DQA1, HSD11B1, HSD17B7, HSPB6, HTR1B, IFNK, IL22RA1, IL27, ILF2, IMPG1, INHBA, IRAG2, ITPKA, KCNH2, KCNU1, KLF1, KLHL21, KLHL31, KLLN, KNG1, KRT15,
KYAT1, LGALS4, LHPP, LHX2, LIPT1, LKAAEAR1, LMAN2L, LMNTD1, LNX2, LOC124906892, LRRC61, LRRFIP1, MAB21L4, MAGEA12, MAGEB2, MAGIX, MMP21, MPL, MS4A13, MUC1, MUC12, MUC22, MYO15A, MYO5B, NAA11,
NAPRT, NAPSA, NCKAP1L, NCOA5, NDUFS5, NEU4, NLRP9, NOX3, NR5A1, NUDCD1, NUDT6, NXPE1, OR13A1, OR2A5, OR52E5, OR52P1, OR9H1, PDIA2, PDK4, PDZD9, PEX1, PGK1, PKD2L1, PLEKHS1, PNOC,
POU2F3, PPP1R3C, PRAP1, PRDM13, PREX1, PRPF4, PRPH2, PRR20G, PRSS55, PSPN, PTH1R, RFPL3, RGS4, RGS9BP, RHOXF2, RNF19B, ROPN1B, RPL17, RPL37, RPS12, RS1, SCNN1D, SCNN1G, SENP1, SHOX2,
SIAH3, SIX2, SLC26A4, SLC28A3, SLC2A5, SLC35E3, SLC4A1, SMIM35, SNAI2, SNCA, SPDYE9, SPNS2, SSMEM1, ST8SIA4, STEAP4, STK16, SYTL4, TBC1D24, TBX1, TBX22, TCF21, TERT, TGM1, THEM5, TMPRSS11F,
TMPRSS12, TOMM6, TPPP2, TRIM15, TRIM50, TRIM77, TRPV5, TSPAN16, TTC9B, TTLL8, TXNL4A, UBA52, UBQLNL, UPK3A, WDR64, ZNF205, ZNF417, ZNF677, ZRANB3
